# Omeprazole (sodium)_H4

Organism: Homo sapiens
Source: Harmonizome dataset Tahoe Therapeutics Tahoe 100M Perturbation Atlas
Set type: drug perturbation
Association: gene-drug perturbation associations by differential expression of gene following drug perturbation
Measurement: gene expression by RNA-seq

Omeprazole (sodium) perturbation in H4 cell line (Tahoe Therapeutics)

Increased expression (100):
COL6A3 FNDC3B CXCL8 EGFR DGKD SMAD3 AKAP12 TRIO DST HSP90AB1 STC1 NAMPT ANKRD17 ATP13A3 INHBA LOX NDRG1 SBF2 IGF2BP3 ANO6 ERRFI1 RTN4 GBE1 ABCA1 OSMR
MACF1 MSN TNNC1 COPB1 TTC3 ELL2 HDAC9 CADM1 SNX13 USP47 GARS1 WWTR1 PPFIBP1 TMEM39A PABPC1 ETS1 MICAL2 CLTC YEATS2 FNIP1 MAP4K4 SAMD4A GOLGB1 MYOF COPA
HELZ HUWE1 CANX MYH9 NR3C1 TXNIP BNIP3L MBD5 NEDD4L OGA AVL9 ZCCHC7 COG5 TFPI SEC23A VMP1 PALM2AKAP2 LRRC49 KCNMA1 MAP1B EXT1 SMURF2 KLF7 SETD5 WDR26
RARS1 UBA6 HSPA8 RASA2 UTY LMAN1 MON2 KPNA4 AP3B1 ANKRD28 CCDC14 PTPN12 FAM13A ANKIB1 TNS3 PMM2 NFE2L1 PRKCSH GOLGA4 ZNF841 FAM114A1 ERBIN ADAM17 PRELID2 RAB8B

Decreased expression (100):
- TMSB10 (thymosin beta 10)
- VIM (vimentin)
- PTMA (prothymosin alpha)
- MT2A (metallothionein 2A)
- HLA-B (major histocompatibility complex, class I, B)
- GAPDH (glyceraldehyde-3-phosphate dehydrogenase)
- B2M (beta-2-microglobulin)
- NALF1 (NALCN channel auxiliary factor 1)
- TPT1 (tumor protein, translationally-controlled 1)
- IGFBP3 (insulin like growth factor binding protein 3)
- RPL35A (ribosomal protein L35a)
- HSP90B1 (heat shock protein 90 beta family member 1)
- FN1 (fibronectin 1)
- RPS8 (ribosomal protein S8)
- RPS6 (ribosomal protein S6)
- PDE4D (phosphodiesterase 4D)
- ZC3HAV1 (zinc finger CCCH-type containing, antiviral 1)
- RPL37A (ribosomal protein L37a)
- HSPA5 (heat shock protein family A (Hsp70) member 5)
- HLA-A (major histocompatibility complex, class I, A)
- RPS13 (ribosomal protein S13)
- FTL (ferritin light chain)
- RPLP1 (ribosomal protein lateral stalk subunit P1)
- NLGN1 (neuroligin 1)
- ENO2 (enolase 2)
- RPL23 (ribosomal protein L23)
- RPL31 (ribosomal protein L31)
- WSB1 (WD repeat and SOCS box containing 1)
- RPLP2 (ribosomal protein lateral stalk subunit P2)
- RPS25 (ribosomal protein S25)
- RPL34 (ribosomal protein L34)
- RPL9 (ribosomal protein L9)
- GRB10 (growth factor receptor bound protein 10)
- RPL28 (ribosomal protein L28)
- TIMP1 (TIMP metallopeptidase inhibitor 1)
- IGFBP5 (insulin like growth factor binding protein 5)
- RPS24 (ribosomal protein S24)
- IGF2 (insulin like growth factor 2)
- ACTG1 (actin gamma 1)
- ENO1 (enolase 1)
- RPS23 (ribosomal protein S23)
- HSP90AA1 (heat shock protein 90 alpha family class A member 1)
- SEC61G (SEC61 translocon subunit gamma)
- IQCJ-SCHIP1 (IQCJ-SCHIP1 readthrough)
- TPM4 (tropomyosin 4)
- RPS16 (ribosomal protein S16)
- RPS27A (ribosomal protein S27a)
- RPL11 (ribosomal protein L11)
- PRSS23 (serine protease 23)
- RPS29 (ribosomal protein S29)
- RPS11 (ribosomal protein S11)
- RPL7A (ribosomal protein L7a)
- RPS12 (ribosomal protein S12)
- RPL38 (ribosomal protein L38)
- RPL37 (ribosomal protein L37)
- S100A10 (S100 calcium binding protein A10)
- CHCHD2 (coiled-coil-helix-coiled-coil-helix domain containing 2)
- RPS21 (ribosomal protein S21)
- HLA-C (major histocompatibility complex, class I, C)
- RPS3 (ribosomal protein S3)
- FAM162A (family with sequence similarity 162 member A)
- S100A6 (S100 calcium binding protein A6)
- PSD3 (pleckstrin and Sec7 domain containing 3)
- RPS17 (ribosomal protein S17)
- S100A9 (S100 calcium binding protein A9)
- RPS19 (ribosomal protein S19)
- GNB1 (G protein subunit beta 1)
- RPS14 (ribosomal protein S14)
- RPL27A (ribosomal protein L27a)
- HNRNPA2B1 (heterogeneous nuclear ribonucleoprotein A2/B1)
- RPL12 (ribosomal protein L12)
- NAP1L1 (nucleosome assembly protein 1 like 1)
- RPL36 (ribosomal protein L36)
- RACK1 (receptor for activated C kinase 1)
- SQSTM1 (sequestosome 1)
- RABGEF1 (RAB guanine nucleotide exchange factor 1)
- GNAS (GNAS complex locus)
- PPIB (peptidylprolyl isomerase B)
- PSMA7 (proteasome 20S subunit alpha 7)
- IFIT3 (interferon induced protein with tetratricopeptide repeats 3)
- SEMA3A (semaphorin 3A)
- RPS5 (ribosomal protein S5)
- FBXO11 (F-box protein 11)
- AGAP1 (ArfGAP with GTPase domain, ankyrin repeat and PH domain 1)
- NUCKS1 (nuclear casein kinase and cyclin dependent kinase substrate 1)
- TOMM7 (translocase of outer mitochondrial membrane 7)
- DTNA (dystrobrevin alpha)
- CYP1B1 (cytochrome P450 family 1 subfamily B member 1)
- POTEF (POTE ankyrin domain family member F)
- DGKI (diacylglycerol kinase iota)
- CD55 (CD55 molecule (Cromer blood group))
- RPS10 (ribosomal protein S10)
- DHRSX (dehydrogenase/reductase X-linked)
- HNRNPH1 (heterogeneous nuclear ribonucleoprotein H1)
- HILPDA (hypoxia inducible lipid droplet associated)
- ZNF804A (zinc finger protein 804A)
- ATF4 (activating transcription factor 4)
- IFIT2 (interferon induced protein with tetratricopeptide repeats 2)
- TUBB4B (tubulin beta 4B class IVb)
- VDAC1 (voltage dependent anion channel 1)
